Organism: Homo sapiens
Source: Harmonizome dataset Tahoe Therapeutics Tahoe 100M Perturbation Atlas
Set type: drug perturbation
Association: gene-drug perturbation associations by differential expression of gene following drug perturbation
Measurement: gene expression by RNA-seq

Increased expression (100):
EEF2, HSP90B1, GOLGA4, PRELID2, P4HB, TMTC2, HSPA5, RACK1, DSCAM, MYH9, TMF1, SEC31A, AKAP9, RBM39, EEF1A1, ZNF638, ERO1A, FHIP1A, RPL3, RAD51B, CSNK1A1, FNDC3B, GOLGA2, LRBA, DSPP,
HSP90AB1, HDLBP, OGA, PJA2, YEATS2, TBC1D22A, ANKRD12, SQSTM1, NUP58, GBE1, KDM4C, TXNRD1, PNISR, TTC3, SCFD1, EIF4B, GFPT1, HYOU1, HELZ, YME1L1, CALR, GOLGB1, RSRC2, USP37, PIK3C2A,
HNRNPC, MON2, LOC112694756, INSIG2, NPM1, PLEC, GOLGA3, KIAA1217, BIRC6, SRP54, SMG1, EPRS1, P4HA1, HNRNPA1, ZFC3H1, RBPJ, CTNND1, PDXDC1, CANX, NBAS, RPL23, SPTY2D1, ZNF652, COG5, TMEM41B,
ZNF292, SON, STT3A, AGAP1, PAPOLA, SEC24D, ARHGEF12, IARS1, IBTK, SF3B1, ATM, SUCO, SFPQ, GIGYF2, UBR3, PTEN, BRWD3, LUC7L3, METTL15, USO1, RPL26, TNKS, PGM3, SPAG9, BNIP3L

Decreased expression (100):
PTMA, GAPDH, HSP90AA1, FAT1, TMSB10, AHNAK, TOP2A, TPT1, PKM, TUBA1B, POTEF, MT2A, ERRFI1, TPM4, SCD, S100A10, ACTG1, EGR1, SERINC5, RPS6, ENO1, MKI67, HMGA1, RPL35A, CDCP1,
ASPH, ARL6IP1, IFITM3, DCBLD2, PHLDA1, ASPM, CALM1, CCND1, RPS27A, HMGA2, RAB7A, KRT18, HMGB1, SLC5A3, PERP, YWHAZ, CADPS, ATP1B3, HELLS, RPS24, KPNB1, CD55, HLA-B, RPLP0, DSG2,
WWOX, MGAT5, S100A9, RPL38, S100A6, RRM2, VDAC1, FRMD5, RPS8, RPL34, MTHFD1L, HSPH1, H1-0, PRDX2, MYL12A, GNB1, MORC4, EGFR, RPL31, IFITM2, RPLP2, NUFIP2, STMN1, NFAT5, RAN,
TUBB4B, ERC2, MBNL1, NUCKS1, SLCO1B3-SLCO1B7, APOLD1, MSI2, ZNRF3, MRPS6, SLC12A2, RPS21, PRKDC, ITGB4, RPS17, RPL32, FAF1, HOMER1, IER3, CACNB4, RPS15, SMC4, RPS3, CCT4, ATP2A2, MYL12B

Set: Levobupivacaine (hydrochloride)_HCT15
Levobupivacaine (hydrochloride) perturbation in HCT15 cell line (Tahoe Therapeutics)
